CPC009 HEPG2 6H-BRD-K82580504-10.0
Homo sapiens, Enrichr library LINCS L1000 Chem Pert

Set type: genes differentially expressed after treatment with a drug or compound
Resource: https://clue.io/

Up-regulated or higher (72):
ABCA5 AGK AKR1B1 ALDH3A1 ALDH3A2 APBB1 APMAP APOA1 ARID3B ARIH1 ATP1A1 ATP2B1 BBX BCLAF1 CACNG4 CACNG5 CARMIL1 CBLB CBX3 CDH4 CEP72 CHD8 CLEC4M COL19A1 CREB1
CUL4B CYP51A1 DEPDC1 DERA DGAT1 DHRS7 DICER1 DKK3 DST EIF4E EPOR ERG FBXL12 FDFT1 FFAR2 GMFB GRM5 H4C4 HEY1 HNRNPAB HNRNPH2 HSPA1L HTR5A IGKC IQSEC3
IRS4 ITCH ITGA8 JPT2 KIF5C KLRC3 LAP3 NOP14-AS1 NOX4 PEA15 PPIA RAC2 REEP5 RTN3 SH3BP5 SLC5A6 SMNDC1 TBC1D1 TCERG1 TSPAN6 UTP14A ZKSCAN5

Down-regulated or lower (59):
- ABCD1 (ATP binding cassette subfamily D member 1)
- ANK2 (ankyrin 2)
- ARHGAP28 (Rho GTPase activating protein 28)
- ARTN (artemin)
- ASMT (acetylserotonin O-methyltransferase)
- ATP6V1D (ATPase H+ transporting V1 subunit D)
- ATXN7L1 (ataxin 7 like 1)
- BABAM2 (BRISC and BRCA1 A complex member 2)
- BAD (BCL2 associated agonist of cell death)
- CA12 (carbonic anhydrase 12)
- CALD1 (caldesmon 1)
- CASP10 (caspase 10)
- CASP6 (caspase 6)
- CDK6 (cyclin dependent kinase 6)
- CHIC2 (cysteine rich hydrophobic domain 2)
- CLEC16A (C-type lectin domain containing 16A)
- CPEB3 (cytoplasmic polyadenylation element binding protein 3)
- CPM (carboxypeptidase M)
- EGFR (epidermal growth factor receptor)
- EHD1 (EH domain containing 1)
- EML3 (EMAP like 3)
- ERC2 (ELKS/RAB6-interacting/CAST family member 2)
- ERG (ETS transcription factor ERG)
- FAM32A (family with sequence similarity 32 member A)
- FH (fumarate hydratase)
- FOXO4 (forkhead box O4)
- FTSJ1 (FtsJ RNA 2'-O-methyltransferase 1)
- GAR1 (GAR1 ribonucleoprotein)
- GOLGB1 (golgin B1)
- H2BC8 (H2B clustered histone 8)
- HFE (homeostatic iron regulator)
- HROB (homologous recombination factor with OB-fold)
- HSPH1 (heat shock protein family H (Hsp110) member 1)
- IGF1R (insulin like growth factor 1 receptor)
- ITGA2B (integrin subunit alpha 2b)
- KIF14 (kinesin family member 14)
- KPLCE (KPRP N-terminal and LCE C-terminal like protein)
- MELK (maternal embryonic leucine zipper kinase)
- PLXDC1 (plexin domain containing 1)
- PLXNA1 (plexin A1)
- PPP1R17 (protein phosphatase 1 regulatory subunit 17)
- PSMA7 (proteasome 20S subunit alpha 7)
- RALA (RAS like proto-oncogene A)
- RETREG2 (reticulophagy regulator family member 2)
- RFPL2 (ret finger protein like 2)
- RPL18 (ribosomal protein L18)
- RPN1 (ribophorin I)
- SIKE1 (suppressor of IKBKE 1)
- SLC22A1 (solute carrier family 22 member 1)
- SLC38A6 (solute carrier family 38 member 6)
- SLC3A2 (solute carrier family 3 member 2)
- SOD2 (superoxide dismutase 2)
- SPINK2 (serine peptidase inhibitor Kazal type 2)
- SRC (SRC proto-oncogene, non-receptor tyrosine kinase)
- SSTR3 (somatostatin receptor 3)
- TMEM267 (transmembrane protein 267)
- VCP (valosin containing protein)
- ZSCAN12 (zinc finger and SCAN domain containing 12)
- ZYX (zyxin)
